Organism: Homo sapiens
Source: Harmonizome dataset Tahoe Therapeutics Tahoe 100M Perturbation Atlas
Set type: drug perturbation
Association: gene-drug perturbation associations by differential expression of gene following drug perturbation
Measurement: gene expression by RNA-seq

Increased expression (100):
NDRG1, TRIO, CADM1, IGFBP3, SPOCK1, SPARC, HSP90B1, PDE10A, VEGFA, UBR5, TGFBI, JARID2, HIVEP2, KCNMA1, MYO10, PLOD2, SERPINE1, VIM, HILPDA, ADM, BHLHE40, QKI, RPS2, HSP90AA1, POTEF,
ERO1A, FGFR1, LRRFIP1, SDC2, MACF1, MRTFA, SETD5, CDH13, ESYT2, MMAB, FMNL2, ELL2, GBE1, MYH9, HDAC9, ITGB1, LAMC1, TIMP3, FNDC3B, HSPA9, ADAMTS6, ASAP1, NAV2, CCNY, FAM13A,
P4HA1, MTDH, REV3L, RBMS3, ITPR1, DDIT4, TMEM165, FTL, OXR1, ARRDC3, ABI3BP, TNFAIP3, CD109, MSN, HIPK2, MEF2A, PAG1, UBA6, KTN1, TTC3, IGF2BP2, FRMD6, PPP1R15A, KHDRBS3, IER3,
LIMS1, SPAG9, HIP1, KMT2C, RYBP, KLF10, FAM162A, COL6A1, RAB6A, RPL37A, SQSTM1, RICTOR, RAB1A, KIF13A, SNX9, IRF1, BNIP3, NEDD4L, CXCL3, SLC5A3, LOX, WAC, DLG1, FYN, PKM

Decreased expression (100):
FN1, HSPA5, PSD3, HMGA2, ZBTB20, STC1, CXCL8, EXT1, TMSB10, TM4SF1, PARP14, WWTR1, RRBP1, PAPPA, DPYD, CD44, PRELID2, FTH1, GAPDH, TRPS1, STAT1, OSMR, COL1A1, ITGA2, PDE4D,
SMAD3, VCL, ACTN4, PLSCR1, NAMPT, ANTXR2, RPL35A, SLC7A2, RFX8, RIGI, PALLD, PLEC, FAM20C, CLIC4, LOXL2, PTGS2, SLC39A14, LTBP1, PIEZO2, NRP1, ST3GAL1, TFPI, SRGN, DPYSL3, MON2,
VPS13B, EBF1, NFKBIZ, IL6, EGR1, MX2, ICAM1, NRIP1, DHRS3, RIPK2, INHBA, DOCK5, TUBB, RAD21, BBS9, JAK2, RBMS1, NABP1, LIPG, AHNAK, ANKRD12, RPL19, GANAB, ZBTB38, POSTN,
EIF2AK2, PID1, LGALS1, EEF1D, GLIPR1, AOPEP, TMEM158, SCD, ARPC2, DUSP6, IFI16, SPIDR, ADAM12, CFB, LY6E, COL12A1, BSG, CASK, TMSB4X, AP3B1, ZNFX1, DDX60L, MACROD2, PPP2R3A, SMYD3

Gene list: L-Thyroxine (sodium salt pentahydrate)_HS-578T
L-Thyroxine (sodium salt pentahydrate) perturbation in HS-578T cell line (Tahoe Therapeutics)
